Organism: Homo sapiens
Source: Harmonizome dataset LINCS L1000 CMAP Signatures of Differentially Expressed Genes for Small Molecules
Set type: small molecule perturbation
Association: gene-small molecule associations by differential expression of gene following small molecule perturbation
Measurement: gene expression by L1000 assay

Increased expression (28):
- LCN2 (lipocalin 2)
- EFNA1 (ephrin A1)
- TSC22D3 (TSC22 domain family member 3)
- CD14 (CD14 molecule)
- HMGCS1 (3-hydroxy-3-methylglutaryl-CoA synthase 1)
- PDZK1IP1 (PDZK1 interacting protein 1)
- FKBP11 (FKBP prolyl isomerase 11)
- PRKCD (protein kinase C delta)
- PRUNE2 (prune homolog 2 with BCH domain)
- BAMBI (BMP and activin membrane bound inhibitor)
- EMX2 (empty spiracles homeobox 2)
- XBP1 (X-box binding protein 1)
- CFB (complement factor B)
- GLUL (glutamate-ammonia ligase)
- HMOX1 (heme oxygenase 1)
- TWF2 (twinfilin actin binding protein 2)
- MUC1 (mucin 1, cell surface associated)
- STK26 (serine/threonine kinase 26)
- PLCB1 (phospholipase C beta 1)
- BCL6 (BCL6 transcription repressor)
- ELF3 (E74 like ETS transcription factor 3)
- NPIPB3 (nuclear pore complex interacting protein family member B3)
- BIK (BCL2 interacting killer)
- H2AC6 (H2A clustered histone 6)
- ABHD4 (abhydrolase domain containing 4, N-acyl phospholipase B)
- PI3 (peptidase inhibitor 3)
- MYRF (myelin regulatory factor)
- TNS1 (tensin 1)

Decreased expression (23):
THBS1, DPYSL2, GADD45A, CCND1, FOSL1, TSPAN4, SLC75A1, IGF1, PHLDA2, PHLDA1, AREG, ITGB5, 1060P11.3, TSPAN6, EGR2, IER3, CDC45, CTNNAL1, ADGRF5, SLC20A1, MICAL2, DUSP4, SOWAHC

Set: BRD-K37687095_AZD-8330_BT20_24_h_3.33_um
